Organism: Homo sapiens
Source: BioGRID ORCS
Library: CRL2 BC box adaptor CRISPRn library (Elledge, 2018) (CRISPRn, knockout, Cas9)
Format: Pool, phenotype screen
Genes scored: 159
Analysis: MaGeCK
Hit criterion: Score.3 (FDR) < 0.01
Study: Koren I (2018), PMID 29779948

Hits (8):
- FEM1C (fem-1 homolog C): MaGeCK Score 2.87e-10
- FEM1A (fem-1 homolog A): MaGeCK Score 7.11e-10
- CUL2 (cullin 2): MaGeCK Score 9.6e-10
- ELOC (elongin C): MaGeCK Score 2.7e-08
- TSG101 (tumor susceptibility 101): MaGeCK Score 8.86e-07
- METAP2 (methionyl aminopeptidase 2): MaGeCK Score 2.89e-06
- ASB16 (ankyrin repeat and SOCS box containing 16): MaGeCK Score 8.63e-06
- UBE2M (ubiquitin conjugating enzyme E2 M): MaGeCK Score 2.71e-05

Screen: Regulation of protein stability in HEK293T
Authors screened for genes whose KO inhibits the degradation of a GFP-peptide fusion: SIL1 (R-end) to determine which adaptors are involved in degradation of which C-terminal motif
Cells: HEK293T (Embryonic Kidney Cell Line)
Setup: Timecourse, 8 Days
Phenotype: protein/peptide accumulation
